Set: GSK3B KD HUMAN GSE35200 SAMPLE 206
Species: Homo sapiens
Database: KEA3, kinase perturbations GEO library
Content: genes that change after a single kinase is perturbed (GEO study)

Genes (321):
ABCE1, ACTG1, ADAR, ADI1, AGPAT5, AK4, ALG5, ANKRD27, APEX1, ARL8B, ASS1, ATP5F1C, ATP5PB, ATP6V1A, ATP6V1G1, B2M, BAG2, BAG5, BOLA2, BRD3, BZW2, C19orf53, C3AR1, C8orf33, CALM2,
CANX, CAP1, CCT3, CCT4, CCT7, CD53, CDC20, CEBPA, CENPU, CES1, CFD, CFL1, CIAO2B, CKS2, CLIC1, CLNS1A, CMTM6, CNOT7, COQ8A, COX7B, COX7C, CSNK1A1, CST7, CSTB, CTBP2,
CTSG, CYCS, DAZAP1, DBF4, DCP2, DCTN6, DDX1, DDX21, DENND10, DENND5A, DLSTP1, DNAJC12, DNAJC2, DNTTIP2, DRG1, DYNC1I2, EEF1DP1, EIF1, EIF2S2, EIF2S3, EIF3H, EIF4A2, EIF4H, ELAVL1, ELOB,
ENOPH1, ENY2, ERGIC2, ERH, ERP29, FAM3C, FBL, FNTA, FTL, GAL, GCLM, GET1, GLO1, GLUD1, GOLGA7, GSK3B, GSTO1, GSTP1, GYPC, H3-3B, H3P16, H3P6, HDAC1, HDGF, HMGB2,
HMGN1, HMGN2, HNRNPA3, HNRNPD, HNRNPR, HSPA5, HSPA8, HSPE1, IARS1, IMPA2, IMPDH2, IRF8, KHDC4, KHDRBS1, LASP1, LDHA, LMNB1, LOC643287, LOC728672, LOC728900, LOC730107, LPXN, LSM1, LSM6, LTA4H,
LUC7L3, LYRM1, MACROH2A1, MANF, MCAM, METTL9, MFSD1, MGST3, MLEC, MORF4L2, MPHOSPH6, MPO, MRPL15, MRPL18, MRPL9, MRPS34, MTCH1, MTCH2, MTHFD2, MYC, NCBP2, NCOA4, NDUFAB1, NDUFAF4, NDUFB3,
NDUFB4, NDUFC2, NDUFS1, NDUFS5, NDUFS6, NDUFV2, NEIL3, NHP2, NME1, NOP56, NUCKS1, NUCLEOLIN, ODC1, OXSR1, PABPC3, PACSIN2, PAPOLA, PAPSS1, PARK7, PARP1, PCMT1, PDCD4, PDCD6IP, PDIA3, PEBP1,
PFDN2, PFDN6, PHB2, PHF21A, PLAC8, PMAIP1, PMM2, POLR2J, POLR2L, PPIA, PPIF, PPIH, PPP1R14B, PPP1R8, PPP3CA, PRDX1, PRDX6, PRMT1, PSMA1, PSMA2, PSMA3, PSMA5, PSMA6, PSMA7, PSMD1,
PSMG2, PTBP1, PTMA, PTMAP8, PTTG1, RAB6A, RAB6C, RAN, RAP1B, RARS1, RBM47, RBMX, RBPJ, RCC1, REXO2, RGS19, RHOA, RNF138, RPL12, RPL13A, RPL17, RPL23A, RPL24, RPL26L1, RPL27,
RPL3, RPL32, RPL34P27, RPL38, RPL3P7, RPL4, RPL8, RPS12, RPS24, RPS27L, RPS3A, RPS4X, RPS7, RTCA, S100A4, SAMHD1, SARAF, SEC13, SEC61G, SELENOT, SERPINB2, SF3A3, SFPQ, SINHCAF, SKP1,
SLC25A5, SLC39A14, SLC39A6, SLIRP, SMC1B, SMCHD1, SNRNP25, SNRPD2, SNRPD3, SNRPE, SNRPF, SNX3, SOD1, SORL1, SPCS2, SPHAR, SRRM1, SRSF2, SRSF3, SSBP1, SSR1, STK26, STUB1, SUB1, SUMO2P3,
SUPT4H1, SUPV3L1, TAF15, TARP, TAX1BP1, TBCB, TDG, TMA7, TMBIM6, TMEM123, TOMM20, TOP1, TOP2B, TPI1, TRAPPC2L, TRIM69, TRMT112, TRMT5, TUFM, U2AF1, UBB, UBE2E1, UBE2J1, UBE2N, UBE2NL,
UBE2Z, UBL5, UQCRC2, UQCRFS1, UTP6, VAPA, VDAC2, VIM, VPS26A, WDR83OS, WEE1, XAGE3, XRCC6, YBX1, YTHDF2, YWHAB, ZMIZ1, ZNF106, ZNF207, ZNF706, ZWINT
